Organism: Homo sapiens
Source: Harmonizome dataset Carcinogenome Chemical Perturbation Carcinogenicity Signatures
Set type: small molecule perturbation
Association: gene-small molecule perturbation associations by differential expression of gene following small molecule perturbation
Measurement: gene expression by L1000 assay

Increased expression (38):
HBA1, IKZF1, CYB5B, SLC27A3, JUN, ADAT1, TIMP2, DHDDS, DHRS2, ARHGAP15, KLF13, WDR76, SFMBT1, CELF2, SCAF11, OXR1, STEAP4, SOSTDC1, GFI1, IL12RB2, PIK3R1, PLP2, NUTF2, GPSM2, TGFBR3,
NEDD9, FLRT3, RIOX1, ZNF22, CNN3, PSMF1, SLC15A2, ALDOC, RRAGA, QARS1, LRRN3, RNASE2, GRID1

Decreased expression (40):
NPDC1, SLC25A46, NCK1, COG7, EIF5, ISOC1, MRPL34, ATG3, CEBPZ, ALG12, PZP, ZCCHC8, MELK, LTBR, PLK2, TSPAN13, LSM7, AEN, ASB6, HOXD10, COTL1, CXCL13, RAMP1, ANXA10, STRA6,
ZGPAT, CTSL, SIRAL2, SAP30L, POMT1, SNAPC2, UQCR11, IFT20, IL36G, EMC6, TOPORS, DUSP5, ZDHHC11B, CCNL1, YTHDF1

Gene list: CRCGN015_MCF10A_48H:N15
cobalt sulfate heptahydrate 11.14 um perturbation at 48 h in MCF10A (Carcinogenome)
